AA-03-QM41_1uM
Homo sapiens, Harmonizome dataset NIBR DRUG-seq U2OS MoA Box Gene Expression Profiles

Dose=1uM, Angiogenesis Inhibitors;Inhibitors of Signal Transduction Pathways;IGF-1R Inhibitors targeting IGF1R (Novartis)

Set type: drug perturbation
Association: gene-drug perturbation associations by differential expression of gene following drug perturbation
Measurement: gene expression by RNA-seq

Increased expression (15):
SCNN1A, SERPINE1, NNMT, BUD31, RPL28, RPS5, RPL34, CLPTM1L, RPL13A, MYL2, RNASEK, ABTB1, RPL15, RPL18, RACK1

Decreased expression (5):
- JPT1 (Jupiter microtubule associated homolog 1)
- ARGLU1 (arginine and glutamate rich 1)
- CRABP2 (cellular retinoic acid binding protein 2)
- COTL1 (coactosin like F-actin binding protein 1)
- RBM14-RBM4 (RBM14-RBM4 readthrough)
